# PRKRIP1

Organism: Homo sapiens
Source: CM4AI KOLF21J CRISPRi Gene Perturbation Atlas, Harmonizome

Up-regulated genes (244):
H4C14, ADAM29, HSF4, PKDREJ, AQP4, GALNT15, SCRN2, MUC16, RSPH10B, CACNG3, PCDHGB5, MS4A1, TARS2, GRAP2, ZNF844, DLK1, ACTR8, LGALSL, CKM, UNC45B, B3GALNT1, GSTA4, KCNK15, KCNA2, GNE,
SIGLEC15, PTGIR, ARHGAP15, GH1, SPDYE6, LRRC3, NDST4, MYEOV, OASL, ATOH1, GARIN1A, ZAP70, ARHGAP20, CLEC14A, NRROS, OPTC, TTC24, OR2AG1, C12orf56, C20orf204, CLEC4D, CYP2A7, ADRB1, IGF1, RBP4,
H4C9, TEKT1, FBXO39, DDTL, GHRH, PRSS55, MYF6, GPRC5A, OR2A25, MAP3K12, PCDHB2, SLC22A14, CELF6, PCCA, MROH5, SLC25A34, HPX, XRCC2, C5orf46, LY6G5C, KIAA1549, LRIT3, GTF2H1, GAS2, FGF23,
CYSLTR1, SPIDR, LANCL3, PCDHB12, LIPK, IL22RA1, QNG1, EPHA4, ZCCHC12, CST4, ZNF503, ATP6V0D2, TRIM29, RTL5, WDR38, ITGAX, VSIG10L2, KIF2A, ZNF404, CENPQ, LITAFD, SLC22A16, ICAM2, DMP1, TRNAU1AP,
RERG, IRF5, BCL2A1, PASD1, PPP2R3B, HTR1F, PTPRN, WAC, PRMT3, INSM1, FHL1, LY6H, OR6F1, SLC13A4, ZDHHC7, SLC22A25, HOGA1, ZBTB16, DYNLRB2, KASH5, KANK2, CNOT3, TMEM8B, CNOT4, TRPV5,
GSG1, IL1RAPL1, STX11, TAS2R41, MS4A13, PAQR3, MKRN3, HTR1E, LGALS9, SPDYE21, PROZ, FLNA, MANSC4, CA6, SERPIND1, ITGAD, ZNF852, S100A14, SMIM32, MYPN, ITGA9, SPATS1, CD84, STRAP, MYL5,
EIF2S3B, LGSN, MT1A, PNLIPRP2, SPDYC, BHLHA15, IRF8, C5AR2, SDC3, CCNG1, CACNA1G, CPNE2, GPR50, NOTUM, ERMAP, HSD17B13, HORMAD2, THEMIS, TGM6, SUSD2, OLFML1, PASK, RNASEH2C, IFITM5, OR5A1,
LRRTM4, NUDT18, HS3ST6, GRIA2, RNF148, B3GNT3, BMP5, CTSS, CST1, GPD1, SCNN1G, GJD4, C20orf144, MMP10, PTPN20, ANKRD2, SAMD5, SSX3, EFNA2, DERPC, FOLR1, ETDC, HDIP1, HNRNPK, IFT74,
CD6, GPR22, SCN10A, TUBGCP3, MRC1, TRARG1, ABCB1, SPMIP3, AFTPH, TOM1L1, OR56A4, C1QTNF1, RGPD3, COXFA4L3, MAVS, EXOC1L, STAB1, PADI1, SPATA12, SMYD1, CCNO, CDSN, FSD1L, IL40, SULT2A1,
OTOF, SHISA8, LIPC, PTCD1, C13orf42, ZNF823, LRRC3C, RSPO3, JPT1, CBY2, PACSIN2, SERTM2, GHRHR, C1QL4, STX8, YWHAZ, GMFG, TSEN2, CSTA
